Organism: Homo sapiens
Source: Enrichr library RummaGEO DrugPerturbations 2025
Set type: genes differentially expressed after treatment with a drug or compound
Resource: https://rummageo.com/

Up-regulated or higher (108):
A1CF, ABCB4, ABCC3, ACP3, ADH6, AMIGO2, ANGPTL3, AOX1, ARSL, ATP1B1, B3GAT1, B3GNT3, BCAS1, BEX2, CAPN5, CASTOR1, CCDC68, CD63, CD68, CDH17, CEACAM1, CEACAM19, CEACAM6, COL25A1, CPM,
CRYAB, CTIF, CTSS, DNAH5, DNAJC22, DOCK10, DUSP15, EIF4B, ERBB3, ERLN, ERP27, F5, FGA, FGB, FGG, FNDC5, FXYD2, GALM, GCNT3, GNG2, HGD, HOPX, HSPB8, IGFBP3, IL1R2,
IL36RN, IQGAP2, IRF2BP2, ITM2A, ITPKC, KCNJ16, KLHDC8A, LRP10, LURAP1L, LYLDT1, MAGED2, MAOA, MSMB, MUC13, MYO7B, NAMPT, NCKAP1L, NCOA7, NCR3LG1, NHSL3, OAS1, PALM3, PDE10A, PLA1A, PLBD1,
PPP1R3B, PTGES, PTP4A1, RAP1GAP, RHOBTB3, SAMD5, SELENOP, SEMA4G, SLC16A9, SLC25A21, SLC25A35, SLC26A9, SLC4A10, SLC7A7, SPDYE2B, SPINK1, SQSTM1, SRC, ST3GAL5, STAT6, STEAP4, STMN2, SULT1C4, SV2A, TGM2,
TMEM200C, TMEM63C, TMEM72, TMPRSS11E, TPM2, UGDH, VWA7, WFDC2

Down-regulated or lower (130):
ACOXL, ACYP2, ADA2, ADAMTS14, ADISSP, AHNAK, AKR7A3, ANKRD52, ANXA13, ASCL1, ATP10B, AVIL, C4orf36, CAMK2B, CAVIN2, CAVIN3, CBFA2T3, CDK5RAP1, CELSR1, CERK, CNTNAP2, DDX11, DEPDC1, DEXI, DHDDS,
DHFR, DLL1, DMPK, DPYSL3, DPYSL5, DSCC1, DSPP, EIF4E3, ESPN, EXO1, EXOC3, FA2H, FAM178B, FBLN7, FBP1, FLII, GINS2, GJB1, GRK2, HELT, HHIP, HIP1R, HJURP, HYCC1, ID1,
ID2, IDH2, IFT140, JPH1, KBTBD11, KCNJ11, KCNMA1, KIF20B, LARGE2, LRRC45, LRRN4, LTB, LZIC, MAB21L4, MAP4K4, MAPK9, MKI67, MTMR6, NPTXR, OR2I1, OR51G2, PGM5, PHACTR3, PHF10, PHYHIP,
PITPNM2, PLA2G4F, PNMA6A, PRSS53, PYCR2, RAB3B, RAB5B, RABEP1, RAD51AP1, RALB, RASAL1, RIPOR3, RNF186, RPS20, RRM2, RTL6, SACS, SCN3A, SCN7A, SEC11C, SELENBP1, SIRAL1, SKAP1, SLC25A34, SLC2A12,
SLC38A11, SLC4A11, SLC67A2, SOX2, SOX21, SPC24, SPIN4, SRMS, STRADA, TCF19, TCHH, TERT, THUMPD1, TMEM184A, TMEM47, TMPO, TNFRSF25, TPM1, TRIM29, TRIM36, TRIP13, TRPA1, TRPM8, TTYH2, UBE2E3,
UCMA, ZMIZ2, ZMPSTE24, ZNF367, ZNF511

Gene list: GSE195663 7 V 2 CISPLATIN HUMAN
Study: GSE195663
